Gene list: BYK-204165
Species: Homo sapiens
Database: Enrichr library LINCS L1000 Chem Pert Consensus Sigs
Set type: genes differentially expressed after treatment with a drug or compound
Resource: https://maayanlab.cloud/sigcom-lincs/#/Download

Up-regulated or higher (246):
ACOT13, ACYP2, AIF1, AK4, ALOX5AP, ANGPT1, ANOS1, APIP, APOO, AQP3, AQP9, ARMCX2, ASF1A, BAMBI, BCL2A1, BET1, BEX1, BEX3, BEX4, BGN, BTG3, C1QA, C3AR1, C5AR1, CASP10,
CBR3, CCDC59, CCNA2, CCNF, CCRL2, CD14, CD300A, CD36, CD52, CD93, CDC42, CDK1, CGRRF1, CHI3L1, CHI3L2, CLDN10, CLEC2B, CLEC7A, COLEC12, COMMD10, COMMD3, COPS4, COX5A, COX7B, CP,
CPB1, CRIPT, CRYM, CXCL14, CYBRD1, CYP1B1, CYTIP, CYTL1, DAPK1, DCTPP1, DEPP1, DOK5, DPH5, EAPP, EEF1E1, EMX2, ENC1, EVI2A, FABP4, FAM107A, FAM171A1, FCGR2A, FCN1, FPR1, FRZB,
GIMAP4, GIMAP6, GJA1, GMFG, GOLT1B, GSTO1, GUCY1B1, GYPC, HBB, HBD, HEY1, HIGD1A, HOPX, HPCA, HPF1, ICAM2, IFI44, INSM1, ITGAE, ITGAM, ITGB3BP, JCHAIN, KCTD12, LAMP5, LAPTM5,
LCP2, LIPT1, LMO2, LPL, LRRC17, LSM6, LST1, LTF, LY96, LYPLA1, LYRM4, MAFB, MAL, MAP2K5, MARCKS, MAT2B, MECOM, MED28, MED7, METTL18, METTL5, MPC1, MRPL13, MRPL15, MRPL17,
MRPL22, MRPL39, MRTFB, MS4A4A, MSR1, MTERF3, NDUFAB1, NDUFAF4, NDUFB5, NDUFB6, NDUFS4, NEBL, NFU1, NINJ2, NMI, NNMT, NPY, NREP, NRGN, NSA2, NUP37, NXT1, PCLAF, PCNA, PCSK1,
PDCD10, PDLIM3, PEX2, PIP, PIR, PLA2G2A, PLGRKT, PLP1, PMP2, PNO1, POLE2, PRDX4, PRIM1, PRKACB, PRKAR2B, PRR4, PSMA1, PSMD10, PTPRN2, PTX3, QDPR, RBFOX1, RBM7, RBX1, RCN2,
RDX, RGCC, RGS1, RGS10, RGS4, RNASE1, RNASE6, RPA3, RPL26L1, RPS4Y1, RPS5, RSAD2, S100A8, S100A9, S100P, S1PR1, SAMSN1, SAR1B, SCG2, SCRG1, SELENOF, SELL, SH3BGR, SIRT5, SKP1,
SLA, SLC15A2, SLC1A3, SLC26A2, SLC39A8, SLN, SLPI, SNAP25, SNCA, SNRPG, SPARC, SPARCL1, SPINK2, SPOCK2, SPON1, SPRY1, SRGN, SRPRB, STEAP1, SYT1, TCEAL9, TDO2, TEX30, THBS1, TIMM8B,
TIMM9, TLR1, TLR4, TMEM126B, TMPO, TPM4, TREM1, TREM2, TSPAN13, TSPAN6, TSPAN8, TTC1, TXNDC15, TXNDC9, TYMS, TYROBP, UBE2C, USP7, VSIG4, ZNF32, ZNF552

Down-regulated or lower (243):
SORD, MT1H, GSDME, ESYT1, GATA6, IER2, ACTN4, RUFY2, PTPRE, ADO, GALNT3, EHD3, TIMP1, KRT6A, DGKD, HOOK2, MT1X, TRIO, SLC38A1, SNRNP70, SPAG9, DMTF1, CDKN1A, RNF128, COL15A1,
NOTCH2NLA, GSTT1, ACAA1, INSR, LAMC2, CCDC86, SCRIB, VAMP1, GOLGA8A, PXDN, NT5E, ANXA9, TAP1, KRT19, KRT7, NBPF10, SCGB2A2, PAPOLA, CCL20, ITGA3, CORO1B, ADGRE5, UBA1, INPPL1, SULT1C2,
EEF1D, SNX1, SLC25A1, CCN1, PLXNB2, SPRR3, USP11, AP3D1, YBX3, CLTB, KRT81, SFN, TFF1, LAMB2, GLG1, KRT18, UBE3C, S100A10, SLC39A6, MPRIP, CLIC3, DST, DBI, SPATA20, KLF6,
NUCLEOLIN, ARHGEF40, NINL, COL7A1, SLCO1B3, CARD10, FLNB, TMEM43, SCAF4, SMARCA1, TACSTD2, TAF1D, OGT, ZC3H11A, CNOT4, SLC24A3, TAX1BP1, MXRA5, PPL, BSG, PDIA4, FAM50A, PTHLH, CAPNS1, DIO1,
BIK, LPP, MET, P4HB, PLAAT3, MAGEA3, ANO1, SPRR1B, CFD, STAT1, RAB38, WDR13, TBX3, SETD5, NKTR, UPF3A, TTC39A, ABCC5, HNRNPA1, SYNE1, AKR1B10, NPIPB3, GOLGA8H, RBM26, SPRR2B,
CLEC11A, IL11, HOMER3, CXCL5, GABBR1, CDK5RAP3, SEMA3C, RABEP2, CXCL1, RBM6, BOP1, ZBED2, NTS, POR, LAMB3, VCL, CTBP2, CXCL6, TNFAIP3, MT2A, MKNK2, ID2, PACSIN2, RPL10, KRT8,
HSP90B1, PLXNB1, EPHA2, CCNL2, BLNK, PLIN3, CDC20, PILRB, DKK1, SLC7A5, CDCP1, GPD1L, ANKRD10, E2F2, STC1, EGR1, TNFRSF10B, FARP1, ATP6AP1, ZSWIM8, MAGEA12, MTCL1, COL4A6, SFRP1, PEG10,
DHRS2, CAV2, SPG7, IRS1, CSF3R, PBX1, AMIGO2, HGF, SLC19A2, EIF4G3, PPFIA1, HMGN3, LYST, GREB1, ZBTB35, RRBP1, MICAL3, AREG, PLAU, AOX1, OSR2, IDH3B, SERPINB7, IKBKE, SRC,
MLPH, FOXE1, OBSL1, CRYBG1, SYNE2, PLCB4, ENAH, CEP170, STAP2, BMP2, CCNL1, MAGEA6, MYBL1, PRKCZ, SERPINB4, CTSA, PBX3, HSPA5, CD44, PAWR, TFPI2, APLP2, TGFA, AGRN, SUN1,
PCSK5, FERMT1, PAK1, CRAT, SNRNP200, BRD2, GALNT2, ALB, ACADVL, GPR87, NPIPA1, ABCB1, GABRE, LAMA3, IGFBP6, HOXC6, CUX1, NDUFV1
